indapamide-3778
Homo sapiens, Harmonizome dataset CMAP Signatures of Differentially Expressed Genes for Small Molecules

Set type: small molecule perturbation
Association: gene-small molecule associations by differential expression of gene following small molecule perturbation
Measurement: gene expression by microarray

Increased expression (99):
- ACE (angiotensin I converting enzyme)
- ADGB (androglobin)
- AGXT (alanine--glyoxylate aminotransferase)
- AKAP6 (A-kinase anchoring protein 6)
- APOB (apolipoprotein B)
- APOD (apolipoprotein D)
- APOE (apolipoprotein E)
- ATP10A (ATPase phospholipid transporting 10A (putative))
- B4GALT1 (beta-1,4-galactosyltransferase 1)
- BBC3 (BCL2 binding component 3)
- CACNG4 (calcium voltage-gated channel auxiliary subunit gamma 4)
- CALCA (calcitonin related polypeptide alpha)
- CAMK1G (calcium/calmodulin dependent protein kinase IG)
- CARTPT (CART prepropeptide)
- CASP2 (caspase 2)
- CD40 (CD40 molecule)
- CHI3L1 (chitinase 3 like 1)
- CHRNA3 (cholinergic receptor nicotinic alpha 3 subunit)
- CHRNE (cholinergic receptor nicotinic epsilon subunit)
- CSF2RA (colony stimulating factor 2 receptor subunit alpha)
- DBH (dopamine beta-hydroxylase)
- DNAI7 (dynein axonemal intermediate chain 7)
- DRP2 (dystrophin related protein 2)
- DUOX1 (dual oxidase 1)
- EGFL7 (EGF like domain multiple 7)
- EPX (eosinophil peroxidase)
- ERG28 (ergosterol biosynthesis 28 homolog)
- ESR1 (estrogen receptor 1)
- EVI2B (ecotropic viral integration site 2B)
- EXOSC1 (exosome component 1)
- EXTL1 (exostosin like glycosyltransferase 1)
- EYA3 (EYA transcriptional coactivator and phosphatase 3)
- FBXO40 (F-box protein 40)
- FGF12 (fibroblast growth factor 12)
- FGFR2 (fibroblast growth factor receptor 2)
- FOSL2 (FOS like 2, AP-1 transcription factor subunit)
- FOXL1 (forkhead box L1)
- FRY (FRY microtubule binding protein)
- GFI1 (growth factor independent 1 transcriptional repressor)
- GHRHR (growth hormone releasing hormone receptor)
- GP2 (glycoprotein 2)
- GPC3 (glypican 3)
- HLA-DRB4 (major histocompatibility complex, class II, DR beta 4)
- HRG (histidine rich glycoprotein)
- HSPB3 (heat shock protein family B (small) member 3)
- HTR1F (5-hydroxytryptamine receptor 1F)
- HTR7 (5-hydroxytryptamine receptor 7)
- ID2B (inhibitor of DNA binding 2B (pseudogene))
- IL1RN (interleukin 1 receptor antagonist)
- ING4 (inhibitor of growth family member 4)
- IRF2BP1 (interferon regulatory factor 2 binding protein 1)
- ITGB1 (integrin subunit beta 1)
- KANK3 (KN motif and ankyrin repeat domains 3)
- KCNA5 (potassium voltage-gated channel subfamily A member 5)
- KIF1A (kinesin family member 1A)
- LINC00216 (long independently transcribed non-coding RNA 216)
- LRRC36 (leucine rich repeat containing 36)
- MCF2L (MCF.2 cell line derived transforming sequence like)
- ME1 (malic enzyme 1)
- MFAP3 (microfibril associated protein 3)
- MSLN (mesothelin)
- MTMR1 (myotubularin related protein 1)
- MTSS2 (MTSS I-BAR domain containing 2)
- MUC6 (mucin 6, oligomeric mucus/gel-forming (gene/pseudogene))
- MYL3 (myosin light chain 3)
- NEK1 (NIMA related kinase 1)
- NFKBIB (NFKB inhibitor beta)
- NNAT (neuronatin)
- NPR1 (natriuretic peptide receptor 1)
- PAPPA2 (pappalysin 2)
- PAX8 (paired box 8)
- PECAM1 (platelet and endothelial cell adhesion molecule 1)
- PIGR (polymeric immunoglobulin receptor)
- PIK3R4 (phosphoinositide-3-kinase regulatory subunit 4)
- PTEN (phosphatase and tensin homolog)
- RAB40A (RAB40A, member RAS oncogene family)
- RIMS2 (regulating synaptic membrane exocytosis 2)
- RRP8 (ribosomal RNA processing 8)
- SCN1B (sodium voltage-gated channel beta subunit 1)
- SHOX2 (SHOX homeobox 2)
- SLC11A1 (solute carrier family 11 member 1)
- SLC26A1 (solute carrier family 26 member 1)
- SNED1 (sushi, nidogen and EGF like domains 1)
- SOS2 (SOS Ras/Rho guanine nucleotide exchange factor 2)
- SPAG11B (sperm associated antigen 11B)
- SPPL2B (signal peptide peptidase like 2B)
- TAF6L (TATA-box binding protein associated factor 6 like)
- TAS2R1 (taste 2 receptor member 1)
- TAT (tyrosine aminotransferase)
- TECTA (tectorin alpha)
- TNFSF10 (TNF superfamily member 10)
- TNFSF4 (TNF superfamily member 4)
- TSGA10 (testis specific 10)
- UBA6 (ubiquitin like modifier activating enzyme 6)
- WNT1 (Wnt family member 1)
- WNT8B (Wnt family member 8B)
- ZBED2 (zinc finger BED-type containing 2)
- ZBTB7A (zinc finger and BTB domain containing 7A)
- ZFAND6 (zinc finger AN1-type containing 6)

Decreased expression (98):
ABCA3, ADCY6, ADTRP, ANKFY1, B9D2, BACH2, BDKRB1, BMP4, BRAF, CBX4, CCDC186, CCDC9, CHM, CLCN5, CNNM4, COBL, COLGALT2, CPNE7, CTSO, CWF19L1, DCAF4, DRC9, EGLN3, EIF2S3, ENTPD7,
FAM120C, FAM204A, FBXW7, FKBP10, FMOD, GALT, GDPD3, GK3, GMEB1, GPRASP1, GRAMD1C, GTF2I, H4C4, HERC3, HOXB2, HOXC11, HSPA1L, IFI6, IFNA17, IFT81, INO80D, IPO8, KCTD20, KMT5A, KRT8P12,
LAMC3, LIFR, LMNB1, LRRC15, MLYCD, MRPS34, MTERF4, NABP1, NEK11, NFKBIL1, NID2, NLGN1, NPM3, NUP62CL, ODAD2, PADI1, PAFAH2, PLAC8, PLD2, PLEKHB1, PPL, PTPRS, PWAR5, RHPN1-AS1, RNF146,
RWDD2A, SAMD9, SAYSD1, SCAI, SETD6, SH3TC1, SLC35C1, SLC37A1, SLC3A1, TAF13, TAF15, TLR2, TMEM242, TNFSF15, TNFSF9, URGCP, VEZT, WDR25, YIF1B, ZNF230, ZNF671, ZNF747, ZNF83
